Gene set: TAK-733_SK-MEL-2
Species: Homo sapiens
Database: Harmonizome dataset Tahoe Therapeutics Tahoe 100M Perturbation Atlas
Description: TAK-733 perturbation in SK-MEL-2 cell line (Tahoe Therapeutics)
Set type: drug perturbation
Association: gene-drug perturbation associations by differential expression of gene following drug perturbation
Measurement: gene expression by RNA-seq

Increased expression (100):
ICAM1 HSP90AA1 GBE1 HSP90AB1 EEF2 FLNA PABPC1 MYH9 SFTPA2 SQSTM1 PLEC NDRG1 PKM MSN GALNT2 HUWE1 LOC112694756 FNDC3B CXCL8 CD44 IGFBP3 ANGPTL4 IGFN1 FLNB HIVEP2
SPTBN1 HSPA8 ALCAM SEPTIN9 RUNX1 ABL2 GOLGB1 SOD2 HDAC9 ABTB2 ANXA2 DST NAV2 CD59 B2M HNRNPA1 TXNRD1 RPS3 SMAD3 BHLHE40 SOX10 VEGFA CTSB ZMIZ1 PPFIA1
TRIO RACK1 FUS EIF4G1 RPL3 LAMP2 UBR4 NOTCH2 FAT1 PRRC2C NEDD4L SRRM2 SMG1 MACF1 EP300 PFKFB4 ARRDC3 PJA2 BNIP3L NONO LINGO2 AKAP12 OXSR1 TM4SF1 HNRNPU
KTN1 DDX5 NFE2L1 SERPINA3 ATXN1 SET BACE2 PTTG1IP KPNA4 NRP2 DNAJA1 NAMPT KMT2D ARHGEF11 KLF6 CEP250 TNIP1 TPM3 YWHAG SSH1 PLOD2 SLC7A5 NR3C1 HNRNPA2B1 BRD2

Decreased expression (100):
- FN1 (fibronectin 1)
- NLGN1 (neuroligin 1)
- NRG3 (neuregulin 3)
- LSAMP (limbic system associated membrane protein)
- IMMP2L (inner mitochondrial membrane peptidase subunit 2)
- HSPA5 (heat shock protein family A (Hsp70) member 5)
- RAD51B (RAD51 paralog B)
- SERPINE2 (serpin family E member 2)
- PTMA (prothymosin alpha)
- SBF2 (SET binding factor 2)
- VIM (vimentin)
- ITGB3 (integrin subunit beta 3)
- FMN1 (formin 1)
- TNNC1 (troponin C1, slow skeletal and cardiac type)
- CHST11 (carbohydrate sulfotransferase 11)
- MAML3 (mastermind like transcriptional coactivator 3)
- FHIT (fragile histidine triad diadenosine triphosphatase)
- SMYD3 (SET and MYND domain containing 3)
- TMSB10 (thymosin beta 10)
- ROBO2 (roundabout guidance receptor 2)
- SUPT3H (SPT3 homolog, SAGA and STAGA complex component)
- KCNQ5 (potassium voltage-gated channel subfamily Q member 5)
- FRMD4A (FERM domain containing 4A)
- COA1 (cytochrome c oxidase assembly factor 1)
- LCORL (ligand dependent nuclear receptor corepressor like)
- PYGB (glycogen phosphorylase B)
- MACROD2 (mono-ADP ribosylhydrolase 2)
- HIBADH (3-hydroxyisobutyrate dehydrogenase)
- EHBP1 (EH domain binding protein 1)
- CNIH3 (cornichon family AMPA receptor auxiliary protein 3)
- IL1RAPL1 (interleukin 1 receptor accessory protein like 1)
- CDK13 (cyclin dependent kinase 13)
- NUCKS1 (nuclear casein kinase and cyclin dependent kinase substrate 1)
- NHSL1 (NHS like 1)
- DLGAP1 (DLG associated protein 1)
- CCND1 (cyclin D1)
- SRPK2 (SRSF protein kinase 2)
- ZBTB20 (zinc finger and BTB domain containing 20)
- SLC20A1 (solute carrier family 20 member 1)
- FAF1 (Fas associated factor 1)
- CTSD (cathepsin D)
- EYA1 (EYA transcriptional coactivator and phosphatase 1)
- BCAS3 (BCAS3 microtubule associated cell migration factor)
- SPPL3 (signal peptide peptidase like 3)
- NRN1 (neuritin 1)
- NKTR (natural killer cell triggering receptor)
- RPS24 (ribosomal protein S24)
- THOC2 (THO complex subunit 2)
- MCTP2 (multiple C2 and transmembrane domain containing 2)
- ANKFN1 (ankyrin repeat and fibronectin type III domain containing 1)
- USP53 (ubiquitin specific peptidase 53)
- MTHFD1L (methylenetetrahydrofolate dehydrogenase (NADP+ dependent) 1 like)
- CELF2 (CUGBP Elav-like family member 2)
- TIMP3 (TIMP metallopeptidase inhibitor 3)
- CCDC14 (coiled-coil domain containing 14)
- TENM1 (teneurin transmembrane protein 1)
- APPBP2 (amyloid beta precursor protein binding protein 2)
- ACSS3 (acyl-CoA synthetase short chain family member 3)
- APOD (apolipoprotein D)
- PHF14 (PHD finger protein 14)
- ATP1B3 (ATPase Na+/K+ transporting subunit beta 3)
- ST6GAL1 (ST6 beta-galactoside alpha-2,6-sialyltransferase 1)
- KAZN (kazrin, periplakin interacting protein)
- PLCB4 (phospholipase C beta 4)
- PRELID2 (PRELI domain containing 2)
- CDH13 (cadherin 13)
- IGFBP7 (insulin like growth factor binding protein 7)
- UBE2D2 (ubiquitin conjugating enzyme E2 D2)
- DIP2C (DIP2 acetate--CoA ligase C (putative))
- POU2F1 (POU class 2 homeobox 1)
- ARPC1B (actin related protein 2/3 complex subunit 1B)
- PPFIBP1 (PPFIB scaffold protein 1)
- CLEC2D (C-type lectin domain family 2 member D)
- CDK6 (cyclin dependent kinase 6)
- LEF1 (lymphoid enhancer binding factor 1)
- FBXO34 (F-box protein 34)
- DPP6 (dipeptidyl peptidase like 6)
- ADCY1 (adenylate cyclase 1)
- ZZZ3 (zinc finger ZZ-type containing 3)
- S100A6 (S100 calcium binding protein A6)
- ARB2A (ARB2 cotranscriptional regulator A)
- MON2 (MON2 regulator of endosome-to-Golgi trafficking)
- SMC4 (structural maintenance of chromosomes 4)
- GNG7 (G protein subunit gamma 7)
- CENPP (centromere protein P)
- VMA21 (vacuolar ATPase assembly factor VMA21)
- RPS6KA5 (ribosomal protein S6 kinase A5)
- APBB2 (amyloid beta precursor protein binding family B member 2)
- ITGB3BP (integrin subunit beta 3 binding protein)
- HSP90B1 (heat shock protein 90 beta family member 1)
- TCF12 (transcription factor 12)
- PRAME (PRAME nuclear receptor transcriptional regulator)
- HDAC8 (histone deacetylase 8)
- SOX5 (SRY-box transcription factor 5)
- PAICS (phosphoribosylaminoimidazole carboxylase and phosphoribosylaminoimidazolesuccinocarboxamide synthase)
- DNAH14 (dynein axonemal heavy chain 14)
- POLA1 (DNA polymerase alpha 1, catalytic subunit)
- KIF18B (kinesin family member 18B)
- ZSWIM6 (zinc finger SWIM-type containing 6)
- ARID4B (AT-rich interaction domain 4B)
